BRD-K19220233_JNK-9L_PC3_24_h_0.37_um
Homo sapiens, Harmonizome dataset LINCS L1000 CMAP Signatures of Differentially Expressed Genes for Small Molecules

Set type: small molecule perturbation
Association: gene-small molecule associations by differential expression of gene following small molecule perturbation
Measurement: gene expression by L1000 assay

Increased expression (35):
- KRT19 (keratin 19)
- SERPINE2 (serpin family E member 2)
- TNFAIP3 (TNF alpha induced protein 3)
- PODXL (podocalyxin like)
- OBSL1 (obscurin like cytoskeletal adaptor 1)
- ADM (adrenomedullin)
- MYO5C (myosin VC)
- CCDC92 (coiled-coil domain containing 92)
- P4HTM (prolyl 4-hydroxylase, transmembrane)
- CCL20 (C-C motif chemokine ligand 20)
- SERPINA1 (serpin family A member 1)
- UBE3B (ubiquitin protein ligase E3B)
- CD44 (CD44 molecule (IN blood group))
- SPINT2 (serine peptidase inhibitor, Kunitz type 2)
- CERK (ceramide kinase)
- FHL1 (four and a half LIM domains 1)
- CDH1 (cadherin 1)
- CRIP1 (cysteine rich protein 1)
- COQ8A (coenzyme Q8A)
- RBP4 (retinol binding protein 4)
- TFF1 (trefoil factor 1)
- 1060P11.3
- BEX4 (brain expressed X-linked 4)
- SQLE (squalene epoxidase)
- FGFR3 (fibroblast growth factor receptor 3)
- CTSZ (cathepsin Z)
- SMAD7 (SMAD family member 7)
- TRAPPC6A (trafficking protein particle complex subunit 6A)
- FRZB (frizzled related protein)
- SPAG4 (sperm associated antigen 4)
- EPCAM (epithelial cell adhesion molecule)
- DALRD3 (DALR anticodon binding domain containing 3)
- NELL2 (neural EGFL like 2)
- DSP (desmoplakin)
- OXA1L (OXA1L mitochondrial inner membrane insertase)

Decreased expression (49):
- MEIS2 (Meis homeobox 2)
- VCAN (versican)
- IGSF3 (immunoglobulin superfamily member 3)
- PTN (pleiotrophin)
- ATF5 (activating transcription factor 5)
- LRRC17 (leucine rich repeat containing 17)
- MLLT11 (MLLT11 transcription factor 7 cofactor)
- HAL (histidine ammonia-lyase)
- CD200 (CD200 molecule)
- HOXB7 (homeobox B7)
- IFI44 (interferon induced protein 44)
- INHBB (inhibin subunit beta B)
- TFAP2B (transcription factor AP-2 beta)
- AMIGO2 (adhesion molecule with Ig like domain 2)
- TLE4 (TLE family member 4, transcriptional corepressor)
- ZCCHC24 (zinc finger CCHC-type containing 24)
- VSIG4 (V-set and immunoglobulin domain containing 4)
- IFI44L (interferon induced protein 44 like)
- RND3 (Rho family GTPase 3)
- PLAT (plasminogen activator, tissue type)
- TCN1 (transcobalamin 1)
- IFI6 (interferon alpha inducible protein 6)
- IGFBP5 (insulin like growth factor binding protein 5)
- ALDH1A3 (aldehyde dehydrogenase 1 family member A3)
- IFI16 (interferon gamma inducible protein 16)
- NIBAN1 (niban apoptosis regulator 1)
- ID3 (inhibitor of DNA binding 3)
- NT5E (5'-nucleotidase ecto)
- COL3A1 (collagen type III alpha 1 chain)
- KCNMA1 (potassium calcium-activated channel subfamily M alpha 1)
- MGLL (monoglyceride lipase)
- ISG15 (ISG15 ubiquitin like modifier)
- HPGD (15-hydroxyprostaglandin dehydrogenase)
- SNAP25 (synaptosome associated protein 25)
- ETV1 (ETS variant transcription factor 1)
- HOXB6 (homeobox B6)
- SORL1 (sortilin related receptor 1)
- IGFBP4 (insulin like growth factor binding protein 4)
- MEGF9 (multiple EGF like domains 9)
- IFIT1 (interferon induced protein with tetratricopeptide repeats 1)
- TBL1X (transducin beta like 1 X-linked)
- TNFSF10 (TNF superfamily member 10)
- CDA (cytidine deaminase)
- ENPP2 (ectonucleotide pyrophosphatase/phosphodiesterase 2)
- WNT5A (Wnt family member 5A)
- BCHE (butyrylcholinesterase)
- PLAAT4 (phospholipase A and acyltransferase 4)
- PRSS23 (serine protease 23)
- APOD (apolipoprotein D)
